Phenytoin (sodium)_NCI-H1792
Homo sapiens, Harmonizome dataset Tahoe Therapeutics Tahoe 100M Perturbation Atlas

Phenytoin (sodium) perturbation in NCI-H1792 cell line (Tahoe Therapeutics)

Set type: drug perturbation
Association: gene-drug perturbation associations by differential expression of gene following drug perturbation
Measurement: gene expression by RNA-seq

Increased expression (100):
SMAD3, SLC6A6, FAM20C, IGFBP3, GPRC5A, TRIO, NDRG1, PRELID2, AKAP12, GRB10, NAV2, LOC112694756, EIF4H, GALNT18, EEF2, ANGPTL4, HSPA8, EFNA5, BACE2, DOCK5, HIVEP2, SAMD4A, MYOF, SRRM2, FBXL13,
ADAMTS14, FAM13A, SERPINB9, HNRNPA1, RUNX1, PTPRR, YEATS2, LOXL2, HERC4, ZNRF1, NBAS, VEGFA, HLA-C, EEF1A1, CEP250, DYNC1H1, ADAMTS16, SHB, SF3B1, RAD51B, PPP1R15B, CRYBG3, CLTC, ANKRD36, NPC1,
ARRDC3, MAFK, ANO6, RPL3, UBE2O, GALNT2, SERPINB1, MIDEAS, SKAP2, RUNX2, GNPDA1, RPL13A, PJA2, EGFR, CALCOCO1, SERPINE1, BHLHE40, TAS2R14, PFKP, SLTM, NEDD4L, CEMIP, CNOT12, SREBF2, ANXA2,
FLNA, CABIN1, PDLIM4, KLF7, PRRC2C, ETV6, RBMS3, CYP26B1, IL1RAP, RPL34, LARP4B, KCNMA1, FTH1, SLC7A5, GOLGA2, FBXO32, ARCN1, DDIT4, NGLY1, AFAP1, AMPD3, HIVEP3, HDLBP, INTS1, BABAM2

Decreased expression (100):
GAPDH, VIM, HSP90B1, CD44, PTMA, HSPA5, PCBP2, CAMK1D, SDK1, TMSB10, UBC, P4HB, GLCCI1, PDE4D, ANKRD28, PABPC1, ENO1, RAB1A, FTL, ITGA2, MT2A, USP34, ASPH, CANX, NRG1,
EDIL3, PHLDA1, MAP1B, PDIA3, NAP1L1, S100A10, GOLGA4, MAP1LC3B, SETD5, LOX, MEF2A, MAP4K4, PKM, CDH13, ARIH1, ARHGAP5, FNDC3B, PTPN12, SEMA3A, ZFP36L1, RIOK3, TIMP1, AKAP13, JMJD1C, CLIC4,
ANTXR2, ZSWIM6, ASH1L, RABGEF1, MKLN1, FBXO11, TXNRD1, KTN1, FN1, ATP2B1, MBNL1, RAP1B, WASF2, TPT1, PALM2AKAP2, EPS8, ELL2, MARCKS, LMAN1, CUX1, SOD2, RPS25, CCDC88A, GNB1, RICTOR,
UBE2H, WSB1, ERBIN, TANC2, CLMP, B2M, LOC102724023, SYAP1, PARD3, YWHAZ, HSP90AA1, VMP1, TMEM263, EGR1, NRP1, NTN4, PITPNC1, SERPINE2, RBPJ, TAOK1, COPA, VCL, SYT1, DPYD, STAT1
